# NRL DEFICIENCY MOUSE GSE4051 CREEDSID GENE 264 DOWN

Organism: Mus musculus (genes given as human orthologs)
Source: ChEA3 benchmark signatures
Content: genes that go down after a single transcription factor is knocked out, knocked down or overexpressed (GEO study)

Genes (236):
GRIA2, TRAPPC8, TSHZ3, RRM2, AP2M1, SNHG14, CNN3, PSD2, TFAP2A, SLC27A2, RIC8B, GLRA2, GNAT1, CD24, APPL2, FOSB, METTL3, SINHCAF, DHRS3, PLEKHA2, RND3, MAPK1IP1L, GNB1, VIM, ST6GAL2,
TSPAN6, LMO1, MIAT, PIPOX, ALDH1A1, GPR137C, INSIG1, SHISA2, COL6A1, RRAGA, CCNG2, BASP1, GCA, NNT, CEP170, SAT1, IGDCC4, TMTC2, FHOD3, NINL, FOS, CCP110, CEP290, MTX2, RECK,
LAMP5, IST1, PXDN, WDR11, DUSP1, TMEFF1, NRL, GLDC, EBPL, EP300, TTC9, LRATD2, CD200, PITRM1, MEX3A, SEMA4G, TBC1D8, KDM1B, PIK3R3, CD164, LRCH2, CTTNBP2, RIMS1, RPGR, FAT1,
PDE6B, GJE1, GPC2, PTPRZ1, MICAL3, NADK2, PRKD1, TOX3, DNER, CHORDC1, CTNNA2, EZH2, ARID1A, NAA20, YPEL4, CHDH, CHODL, PROSER2, TMEM18, ANKRD16, MKI67, CADM1, MAN1C1, SREK1, NNAT,
PPIP5K2, JUN, NHLH2, RORB, CDH11, TIMM21, TIGD3, TFAP2B, PRKAR2B, DPY19L4, RDH12, MACROH2A2, TDRD7, SPATA1, VAMP7, CPNE1, NR2F1, ZSCAN26, ATP11B, ITGB8, ZNF250, MYO9A, MEGF10, IREB2, NDRG4,
SLC38A6, SULF2, KLHL7, LRRFIP1, IQSEC3, FAT4, CNGA1, CNEP1R1, MLF1, CRABP1, SCN3A, CKS2, SERTAD4, BNIP3, TRANK1, SIPA1L3, DACH2, GAS1, TRPC3, CNGB1, LAMP2, MBIP, CCDC126, LRIF1, SH3BGRL,
ARHGAP21, UIMC1, REEP6, ARMCX3, MEIS2, TMEM68, CCDC62, TUBB2A, PAX7, HIPK3, AGO1, ROM1, CDC42EP4, PPP1R17, GADD45A, SOX2, ALDH6A1, GYG1, NCAPG2, IGF2BP2, AP3S1, NALF1, AP1S2, BRWD3, CERS6,
CTNND2, DCC, GAD1, VSTM2A, ZBTB11, LHFPL6, SNORD47, SNHG11, SLC6A1, CADPS, PPP2R2B, GRM7, TNFAIP6, ADGRL3, SPOCK3, GJA1, ZFC3H1, CCNA2, PDPN, LHX2, CENPC, ZCCHC9, F2R, CBLN2, FNBP1L,
ZUP1, PERP, OSBPL8, CC2D2A, PHLDB2, LRP4, HPS5, NEUROG2, KCNC2, RHO, RET, FMNL2, UBP1, ARMCX1, JCHAIN, GRIA3, NR2E3, SYNPR, NSG2, PRC1, ROBO1, GPRASP1, PLA2R1, ACADM, LENG8,
ARHGAP44, CACNA1D, CCNDBP1, NRBP2, MYB, HIVEP1, SAMD7, DYNC1I2, SCUBE3, SAG, WSB1
